Gene list: BC-09-XQ45_1uM
Species: Homo sapiens
Database: Harmonizome dataset NIBR DRUG-seq U2OS MoA Box Gene Expression Profiles
Description: Dose=1uM, (R)-6-(4-((4-Ethylpiperazin-1-yl)methyl)phenyl)-N-(1-phenylethyl)-7H-pyrrolo[2,3-d]pyrimidin-4-amine, VEGFR-2 (FLK-1/KDR) Inhibitors;erbB1) Inhibitors;EGFR (HER1;HER2 (erbB2) Inhibitors;Inhibitors of Signal Transduction Pathways;Angiogenesis Inhibitors targeting EGFR, ERBB2 (Novartis, 10297043)
Link: https://pubchem.ncbi.nlm.nih.gov/compound/10297043
Set type: drug perturbation
Association: gene-drug perturbation associations by differential expression of gene following drug perturbation
Measurement: gene expression by RNA-seq

Increased expression (56):
- RPS18 (ribosomal protein S18)
- BEX2 (brain expressed X-linked 2)
- RPS28 (ribosomal protein S28)
- HSPB1 (heat shock protein family B (small) member 1)
- MYL2 (myosin light chain 2)
- MT1E (metallothionein 1E)
- MRPL52 (mitochondrial ribosomal protein L52)
- SCNN1A (sodium channel epithelial 1 subunit alpha)
- DHRS2 (dehydrogenase/reductase 2)
- RPL35 (ribosomal protein L35)
- POLR2L (RNA polymerase II, I and III subunit L)
- RPS15 (ribosomal protein S15)
- NDUFB4 (NADH:ubiquinone oxidoreductase subunit B4)
- NNMT (nicotinamide N-methyltransferase)
- COX5B (cytochrome c oxidase subunit 5B)
- ECI1 (enoyl-CoA delta isomerase 1)
- RPS11 (ribosomal protein S11)
- GSTP1 (glutathione S-transferase pi 1)
- RNF181 (ring finger protein 181)
- ELOB (elongin B)
- FES (FES proto-oncogene, tyrosine kinase)
- RSL24D1 (ribosomal L24 domain containing 1)
- CDC20 (cell division cycle 20)
- ATP5ME (ATP synthase membrane subunit e)
- TUBA3C (tubulin alpha 3c)
- RPS16 (ribosomal protein S16)
- TMEM256 (transmembrane protein 256)
- DCXR (dicarbonyl and L-xylulose reductase)
- CCNI (cyclin I)
- PCOLCE (procollagen C-endopeptidase enhancer)
- IGFBP7 (insulin like growth factor binding protein 7)
- DPM3 (dolichyl-phosphate mannosyltransferase subunit 3, regulatory)
- HTR3A (5-hydroxytryptamine receptor 3A)
- RPL18 (ribosomal protein L18)
- RABAC1 (Rab acceptor 1)
- AIMP2 (aminoacyl tRNA synthetase complex interacting multifunctional protein 2)
- UQCC2 (ubiquinol-cytochrome c reductase complex assembly factor 2)
- TMSB10 (thymosin beta 10)
- RPP21 (ribonuclease P subunit p21)
- SNRPD2 (small nuclear ribonucleoprotein D2 polypeptide)
- RPL36 (ribosomal protein L36)
- NME3 (NME/NM23 nucleoside diphosphate kinase 3)
- TIMP1 (TIMP metallopeptidase inhibitor 1)
- PHPT1 (phosphohistidine phosphatase 1)
- PPP1R35 (protein phosphatase 1 regulatory subunit 35)
- PSME2 (proteasome activator subunit 2)
- HLA-B (major histocompatibility complex, class I, B)
- UXT (ubiquitously expressed prefoldin like chaperone)
- IFI30 (IFI30 lysosomal thiol reductase)
- NDUFAB1 (NADH:ubiquinone oxidoreductase subunit AB1)
- PEX39 (peroxisomal biogenesis factor 39)
- MRPL17 (mitochondrial ribosomal protein L17)
- PSMB9 (proteasome 20S subunit beta 9)
- SLC33A2 (solute carrier family 33 member 2)
- PIKFYVE (phosphoinositide kinase, FYVE-type zinc finger containing)
- GAMT (guanidinoacetate N-methyltransferase)

Decreased expression (52):
- FHL2 (four and a half LIM domains 2)
- GLS2 (glutaminase 2)
- CNN3 (calponin 3)
- PRDX1 (peroxiredoxin 1)
- MTHFD2 (methylenetetrahydrofolate dehydrogenase (NADP+ dependent) 2, methenyltetrahydrofolate cyclohydrolase)
- AMIGO2 (adhesion molecule with Ig like domain 2)
- JPT1 (Jupiter microtubule associated homolog 1)
- GOLT1B (golgi transport 1B)
- FOXD1 (forkhead box D1)
- METRNL (meteorin like, glial cell differentiation regulator)
- LOC112694756 (uncharaterized LOC112694756)
- RAB7B (RAB7B, member RAS oncogene family)
- SDF2L1 (stromal cell derived factor 2 like 1)
- TPM1 (tropomyosin 1)
- CPA4 (carboxypeptidase A4)
- KCNMA1 (potassium calcium-activated channel subfamily M alpha 1)
- HRNR (hornerin)
- COTL1 (coactosin like F-actin binding protein 1)
- HSP90AB1 (heat shock protein 90 alpha family class B member 1)
- PDXK (pyridoxal kinase)
- MTCH1 (mitochondrial carrier 1)
- GPT2 (glutamic--pyruvic transaminase 2)
- DCBLD2 (discoidin, CUB and LCCL domain containing 2)
- HNRNPC (heterogeneous nuclear ribonucleoprotein C)
- GPX1 (glutathione peroxidase 1)
- REXO2 (RNA exonuclease 2)
- CSE1L (chromosome segregation 1 like)
- MAP3K7CL (MAP3K7 C-terminal like)
- PMEPA1 (prostate transmembrane protein, androgen induced 1)
- PSAT1 (phosphoserine aminotransferase 1)
- UBE2K (ubiquitin conjugating enzyme E2 K)
- IER3 (immediate early response 3)
- RGMA (repulsive guidance molecule BMP co-receptor a)
- TGFBI (transforming growth factor beta induced)
- KRT10 (keratin 10)
- FAM241A (family with sequence similarity 241 member A)
- FAM114A1 (family with sequence similarity 114 member A1)
- UAP1 (UDP-N-acetylglucosamine pyrophosphorylase 1)
- ARPC2 (actin related protein 2/3 complex subunit 2)
- TPST1 (tyrosylprotein sulfotransferase 1)
- ARFGEF2 (ARF guanine nucleotide exchange factor 2)
- PGK1 (phosphoglycerate kinase 1)
- INSIG1 (insulin induced gene 1)
- ETV5 (ETS variant transcription factor 5)
- CAP1 (cyclase associated actin cytoskeleton regulatory protein 1)
- ACTG1 (actin gamma 1)
- ARRB1 (arrestin beta 1)
- TPI1 (triosephosphate isomerase 1)
- TAFA5 (TAFA chemokine like family member 5)
- TTC1 (tetratricopeptide repeat domain 1)
- SLC25A21 (solute carrier family 25 member 21)
- RCAN2 (regulator of calcineurin 2)
